Set: Nkx3 1-G9A-Uty Network Human Rwpe1 Rna-Seq GSE81439 2
Species: Homo sapiens
Database: Enrichr library RNAseq Automatic GEO Signatures Human
Study: GSE81439
Set type: genes differentially expressed between conditions of a GEO RNA-seq study

Up-regulated or higher (250):
BP-21264C1.1, TM7SF2, RIPOR2, SFTPA2, SPON2, CMBL, TNRC6B, GSTA1, AMD1, FBXL17, RP11-566K19.8, KLK2, ADAM7, ADAM2, SIRAL2, STEAP1, CFAP69, CAMKK2, FAAH, SLC39A6, RASSF3, CYB561, PGC, SNRPN, PEBP4,
ADAM9, PRKD1, MMP15, RHOU, TFF3, MAGEA2, CNKSR2, HERC3, PTGFR, BNIP3, CNTNAP4, LAMB2, FGFRL1, KCNN2, KDM6A, ZMYND12, CPNE3, SUCLG2, ARHGEF26, SLC12A7, ELOVL5, CLDN12, NRP1, RP11-1081M5.3, HOXB13,
PPFIA2, CHDH, BNIP3L, ARG2, PRKACB, ATP6V0E2, ABCC8, RNASET2, STYXL2, KLF15, MIA3, ADAMTS1, SNED1, PYCR1, ZNF24, GAGE2E, ACSL1, LRIG1, HINT3, SNX18P12, BMPR1B, ECI2, SPATA13, SELENBP1, TMPRSS2,
KLHL1, FADS2, OR51E1, MYADM, MYBPC1, DNASE2B, UPK3A, SIAE, MIF, DHRS7, COL6A1, CENPN, PCCB, ADGRL1, MMEL1, PLA2G2A, MAOA, FOXN4, CNDP2, RAB3B, MME, GULP1, GLYATL1P1, GOLM2, ARFGEF3,
NKX3-1, MAP1B, RPS6KA6, ALDOC, WDR7, CDK19, UTRN, PEG3, CADPS2, FOLH1, GLYATL1, TTC6, HID1, INSIG1, SLC22A10, TRGC1, DEGS1, GDF15, ALDH1B1, SLC30A4, APLN, REPIN1, KDM5D, TBL1XR1, LLNLR-285B5.1,
ADGRV1, HSP90B1, KCND2, PLPP1, CBLN2, SERINC5, NEDD4L, ACACA, KCNH8, NCAM2, TBX3, DEFB132, ABCC4, ISX, KCND3, LYPD8, RBM47, RNF157, UAP1, SLC2A12, PRMT6, LIFR, MAGED4, PIAS2, NUDT16,
IQGAP2, CLGN, BEND4, ST3GAL1, MPC2, TUB, EHF, GASK1B, MTND4P20, ANK3, USP54, REPS2, GRK1, GOLM1, PRAC2, MMP16, NLGN4X, LCP1, MKRN3, CCND1, GCNT1, KLK3, TTC38, ABCB11, CSAG1,
MLEC, GPR158, SLC39A10, MAGEA1, ZMAT1, NFIX, GATA2, RPS4Y1, CTBS, LRRN1, FKBP10, TRIM49D1, PODXL2, HES6, CALD1, NPPC, PLCB4, RBM24, EEF1A2, DUSP4, ADARB2, SYT4, HTR2C, DAP, SARAF,
SEMA3G, MAGEA6, ABCA2, MARCKSL1, PDIA4, P4HA1, MRFAP1, FOXA1, CCNI, CARTPT, SYCE3, RDH11, SETD7, PRUNE2, GPI, IVD, PTPRJ, DSEL, ERO1B, KLK4, LIMCH1, SORD, MB, PLGRKT, ENDOD1,
ADRA2A, GDF11, PHKB, PHF2P2, AIDA, HIPK2, NAAA, ERGIC1, CAB39L, FECH, PPP3CA, PABPC5, FASN, AR, TMEM59L, RIMKLA, SLC46A1, ABHD2, MYO6, SLC45A3, STK39, CAMK2N1, STEAP2, ANKH, SEC11C

Down-regulated or lower (250):
ITGA5, CDC25B, ANKRD49, F3, GPR87, PXMP4, PNLDC1, AMIGO2, GRHL1, SEMA3F, SLC36A1, PHF19, CLK4, CLCA2, ZDHHC6, HES2, TMSB4X, TENT5A, LYPD3, ERV3-1, NBL1, MXD1, F11R, DBNDD2, ERLIN1,
TMPRSS13, FGFR3, S1PR5, PNRC1, RAPGEFL1, CTSC, PTBP3, UPP1, ZNF185, IFI16, MAFG, TBC1D8, FABP5, GPAT2, SOX15, LRATD1, RASSF5, LHFPL2, PHLDA1, MAPK13, BDKRB1, CCNE2, ANXA8L1, PTGS1, GJC1,
FRMD6, KRT6A, SLPI, ECM1, ELOVL4, PLSCR1, PARP6, CAST, PAK1, RAB34, CA2, ESRP1, JAG1, IFIT1, HOXD8, RFWD3, BARX2, MALL, ZNF655, FBLIM1, CDC50B, DONSON, CYP4F3, GJB2, IER5,
MMRN2, ARHGEF4, INAVA, SPESP1, STK17A, NFKBIZ, ADCY7, IL1A, ARAP3, TMEM40, ANXA2, CD44, SYK, SLC25A28, LY6K, PERP, DUSP11, PBX3, HSPA1A, ARRDC4, TUBB6, PLEKHG3, PELI1, SLC44A5, TNC,
TGFBI, KCNC4, IFNLR1, MCM4, CRYBG1, CASP8, CSTA, IFI27, ADGRG1, MTSS1, DDIT3, SH3RF2, PRRG4, ADGRF4, ITPRIP, BLCAP, ANXA1, SLFN13, ATP1B3, FGF11, NECTIN4, PLXNA2, PAM, SERPINE2, RBM22,
GALNT6, TMEM154, IRF6, MST1R, FGFBP1, IFI6, PCDH1, KSR1, ELF3, LGALS3, GPX8, RAB38, UQCC1, SLX1B, SERPINB13, S100A16, PRXL2A, NFASC, ADGRL2, KRT4, P2RY1, GRN, HLA-E, CASP4, IGSF9,
MARK1, GM2A, PDLIM7, RNF128, SLC37A2, TPBG, TRIM38, KRT1, IL1B, TPD52L1, SLC2A1, AUP1, PLK2, S100A11, RAP2B, S100A6, BACE2, SDC1, PSMB8, STAT6, NECTIN1, NIPAL4, AC004951.5, NDRG1, DMKN,
PLA2G4B, IGF2BP2, SPRR1B, KCNK6, SOX7, TNFSF10, RDH10, MR1, CDH3, TSPAN14, TFDP1, PTPRZ1, PPIC, FXYD3, ZNFX1, PPL, ZFP36L2, TNS4, GJB5, CYP1B1, DSN1, PKP1, UPK3BL1, PI3, KLK8,
FKBP9, CTSA, STOM, VAV3, CLDN1, BICD2, DSC3, IGSF3, CGAS, EMP2, CD24, PSMG3, PRSS23, SMAD3, LCN2, PLAU, MARCKS, KLK10, B3GNT5, ARPC2, RABIF, CEP85, PEDS1, GJB6, GSN,
PTAFR, KRT80, GLTP, SACK1B, OAS1, TUBA4A, CEBPB, SFN, UBE2B, IRF9, CD40, IFNGR1, DSG3, LY6D, IL20RB, VDR, GRHL3, GRB7, CARD6, ANXA8, A2ML1, UBE2L6, CRABP2, IL1RN, KLK5
